Organism: Homo sapiens
Source: Enrichr library LINCS L1000 Chem Pert
Set type: genes differentially expressed after treatment with a drug or compound
Resource: https://clue.io/

Up-regulated or higher (24):
AASS, ADCY2, ADD3, AK2, AP3S2, ATAD2, ATXN7L1, BAZ2A, BMP8B, CDHR1, CDK5R1, CHRNG, CLN5, COL8A1, DPYSL3, DSP, ELK4, HHEX, HTR3A, KLHL20, OXA1L, PKP3, RBMS1, RETREG2

Down-regulated or lower (12):
ALG8, ATRX, ESRRA, FCMR, GZMH, NR2E3, NUDT21, PLXNA1, PTMA, PVALB, TMA16, UCP3

Set: CPC005 MCF7 6H-nitrofurazone-10.0
